Gene list: CRCGN017_MCF10A.TP53.M_24H:G21
Species: Homo sapiens
Database: Harmonizome dataset Carcinogenome Chemical Perturbation Carcinogenicity Signatures
Description: methylene chloride 10.98 um perturbation at 24 h in MCF10A.TP53.M (Carcinogenome)
Set type: small molecule perturbation
Association: gene-small molecule perturbation associations by differential expression of gene following small molecule perturbation
Measurement: gene expression by L1000 assay

Increased expression (19):
- HMOX1 (heme oxygenase 1)
- RBP4 (retinol binding protein 4)
- MAMLD1 (mastermind like domain containing 1)
- ABHD6 (abhydrolase domain containing 6, acylglycerol lipase)
- KLHL21 (kelch like family member 21)
- RPL39L (ribosomal protein L39 like)
- ADAM10 (ADAM metallopeptidase domain 10)
- CERK (ceramide kinase)
- KIF5C (kinesin family member 5C)
- HBA1 (hemoglobin subunit alpha 1)
- ACLY (ATP citrate lyase)
- CNPY3 (canopy FGF signaling regulator 3)
- MARCHF1 (membrane associated ring-CH-type finger 1)
- VWA1 (von Willebrand factor A domain containing 1)
- CD3D (CD3 delta subunit of T-cell receptor complex)
- GZMA (granzyme A)
- IL10RA (interleukin 10 receptor subunit alpha)
- NOL9 (nucleolar protein 9)
- ZDHHC4 (zDHHC palmitoyltransferase 4)

Decreased expression (20):
BASP1, HMG20B, MRPS2, CD58, CLPX, SCYL3, GDF15, HSPA1A, DNM1L, PAEP, ENOX1, TLE1, KDM3A, ANKRD10, KBTBD11, SEC16A, PPP1R26, TRIB3, PLCB4, SPATA20
